# Up-regulated Genes In Cerebellum Of Cic KO Vs WT Mice GSE108254

Organism: Mus musculus
Source: Enrichr library HDSigDB Mouse 2021
Set type: gene signatures collected for Huntington's disease research
Resource: https://www.hdinhd.org/

Genes (76):
Spry4, Cdkn2c, Actl10, Nectin2, Sipa1l2, Maff, Vxn, Arrb1, Triobp, Oxtr, Tmprss5, Spsb4, Shc4, Nphs1, Hspb3, Cd164l2, E2f1, Pafah1b3, Pkd2l1, Shc3, Tph2, Lama3, Arhgap24, Tafa3, Dusp4,
Spred3, Pkd1l1, Zbtb8b, Dnah8, Npnt, Hdc, Lhpp, Scg2, Bcl2, Zswim4, Gpr3, Ddx60, Nlrc5, Loxl2, Vgf, Dusp15, Grik1, Mycl, Ephb3, Ankrd55, Parp12, Shisa7, Kank4, Cxcl10, Notum,
Etv5, Coch, Hsd17b12, Liph, Wnt9b, Prrt4, Hsd11b1, Col19a1, Necab3, B4galnt3, Unc13d, Robo1, Igfbp4, Dusp6, Sack1d, Slco5a1, Fam184b, Etv4, Rhebl1, Unc13a, Kcnb2, Lrp8, Zfpm1, Adam19, Kirrel2,
Tnfrsf11b

Study: GSE108254
